Organism: Homo sapiens
Source: Harmonizome dataset LINCS L1000 CMAP Chemical Perturbation Consensus Signatures
Set type: small molecule perturbation
Association: gene-small molecule associations by differential expression of gene following small molecule perturbation
Measurement: gene expression by L1000 assay

Increased expression (57):
P4HA2, LYRM1, IDE, GGCT, CHP1, ANKMY2, ITGAE, NOL11, CSN3, CHN1, UTP18, SLC27A2, FBXO28, NR1H4, IL10RA, KCNMA1, SSX3, ZBTB16, CDC25B, RBKS, NVL, SMYD3, CYP3A5, KIT, AXIN1,
ELL, TLR6, DDO, BICRAL, DEGS1, PRMT8, MOCOS, NPTXR, SPART, IFT74, SNAP29, PMP22, CSN2, SYNE1, PRUNE1, ZNF280B, DNAJC22, DCAF6, GABRR2, NUP85, KRT9, OAZ3, ARL4A, APOM, THOC5,
LIPC, MRM2, SLC34A1, MICU2, IGFBP1, CCNE2, MOK

Decreased expression (66):
TARBP1 RPS25 NFKB2 RPL23AP32 TMEFF1 MEOX2 POU4F1 LEP PARP6 SYCP2 INPP5B FCF1 SLC35G2 CHEK1 MRPS16 MECOM COX7C NPY2R EBF2 RPS14P3 GOLT1B ADCYAP1 DOCK6 TMEM147 CHGB
OR2B2 VTI1B SLC26A4 BTF3 SNORA21 VDAC2 PIGL ACTMAP SOX11 PIP4K2B RPS27A CCNC ITSN2 GNRH1 TNFAIP2 PRDM10 GSTP1 ASXL1 PCDHA2 CDA APBB3 CWC25 NOTCH4 L3MBTL1 ZXDB
NPPB TSHZ2 MED14 ARL2 DAD1 CTIF CFL1 EMC7 ARAP1 MSL3 EXOC6B SRSF5 RPS5 TAF7L MATN3 ICAM1

Set: BRD-K75674991
